MGS1126 Murine E16 heart FOG2 mutant v WT GSE50426
Mus musculus, Enrichr library SysMyo Muscle Gene Sets

Study: GSE50426
Set type: genes differentially expressed in disease samples or models against controls
Resource: http://sys-myo.rhcloud.com/

Down-regulated or lower (84):
1500035N22Rik 2310043M15Rik Acp6 Adcy5 Add3 Akr1b10 Aldh1l2 Amacr Asb5 Asxl3 Atp1a2 Atpsckmt Bcl9 Ca14 Cacna1d Cacng6 Cadm4 Camk1d Cmya5 Col26a1 Cpz Cracdl Crybg3 Cxxc4 Ddit4l
Doc2g Hlf Epc1 Fam81a Fgf9 Fndc5 Gata6 Gca Gm19569 Grk3 Gtsf1 Hbb-bh1 Hey2 Hhatl Igdcc4 Il23a Itpr1 Iws1 Kcnip2 Kctd1 Lin7a Lmntd1 Lmo7 Lrrc4b Lrrfip2
Lrrn3 Lrtm1 Macroh2a2 Mex3a Mtmr7 Nedd4l Osbpl8 Pde1c Phldb2 Ppp1r1b Prps2 Psme1 Ptgds Rhno1 Sdc2 Sfrp5 Sh3kbp1 Spata13 Stard5 Stbd1 Syk Synpo2 Sytl2 Tfcp2l1 Tmco6
Tmem35a Tnfrsf19 Tnni2 Tox Tspyl4 Wasf1 Wnk2 Ywhaz Sp2
